# CPC006 CL34 6H-BRD-K92317137-10.0

Organism: Homo sapiens
Source: Enrichr library LINCS L1000 Chem Pert
Set type: genes differentially expressed after treatment with a drug or compound
Resource: https://clue.io/

Up-regulated or higher (135):
- KIF18B (kinesin family member 18B)
- ASIC2 (acid sensing ion channel subunit 2)
- ZNF451 (zinc finger protein 451)
- INTS3 (integrator complex subunit 3)
- F11R (F11 receptor)
- HNRNPAB (heterogeneous nuclear ribonucleoprotein A/B)
- ASRGL1 (asparaginase and isoaspartyl peptidase 1)
- HYMAI (hydatidiform mole associated and imprinted)
- LAMB4 (laminin subunit beta 4)
- C5 (complement C5)
- CCDC25 (coiled-coil domain containing 25)
- SPACA9 (sperm acrosome associated 9)
- IGFBP1 (insulin like growth factor binding protein 1)
- CNOT3 (CCR4-NOT transcription complex subunit 3)
- CNTN1 (contactin 1)
- FUT9 (fucosyltransferase 9)
- ADCY2 (adenylate cyclase 2)
- ARHGAP25 (Rho GTPase activating protein 25)
- ATP11A (ATPase phospholipid transporting 11A)
- AURKA (aurora kinase A)
- HSPH1 (heat shock protein family H (Hsp110) member 1)
- GLP2R (glucagon like peptide 2 receptor)
- MPC2 (mitochondrial pyruvate carrier 2)
- ARL2BP (ARF like GTPase 2 binding protein)
- AKAP8L (A-kinase anchoring protein 8 like)
- CST8 (cystatin 8)
- CORO1A (coronin 1A)
- HOXA1 (homeobox A1)
- NCK2 (NCK adaptor protein 2)
- MELK (maternal embryonic leucine zipper kinase)
- CALM1 (calmodulin 1)
- CCT8 (chaperonin containing TCP1 subunit 8)
- H4C4 (H4 clustered histone 4)
- DAPK1 (death associated protein kinase 1)
- ATP2B3 (ATPase plasma membrane Ca2+ transporting 3)
- CARMIL1 (capping protein regulator and myosin 1 linker 1)
- AMZ2 (archaelysin family metallopeptidase 2)
- ARID1A (AT-rich interaction domain 1A)
- POLD4 (DNA polymerase delta 4, accessory subunit)
- FN1 (fibronectin 1)
- SYNGR3 (synaptogyrin 3)
- CASP10 (caspase 10)
- ITGB3 (integrin subunit beta 3)
- MRPL11 (mitochondrial ribosomal protein L11)
- UBE2C (ubiquitin conjugating enzyme E2 C)
- GPR22 (G protein-coupled receptor 22)
- BOP1 (BOP1 ribosomal biogenesis factor)
- DDB1 (damage specific DNA binding protein 1)
- ISG20 (interferon stimulated exonuclease gene 20)
- ERGIC3 (ERGIC and golgi 3)
- EDA (ectodysplasin A)
- SLC27A3 (solute carrier family 27 member 3)
- CAPN10 (calpain 10)
- PMPCA (peptidase, mitochondrial processing subunit alpha)
- CHD7 (chromodomain helicase DNA binding protein 7)
- AMT (aminomethyltransferase)
- SH3BP5 (SH3 domain binding protein 5)
- SMC1A (structural maintenance of chromosomes 1A)
- CCR9 (C-C motif chemokine receptor 9)
- PTK2B (protein tyrosine kinase 2 beta)
- RAB11FIP2 (RAB11 family interacting protein 2)
- B3GALT1 (beta-1,3-galactosyltransferase 1)
- COPZ2 (coat protein complex I subunit zeta 2)
- NOSIP (nitric oxide synthase interacting protein)
- PNLIPRP2 (pancreatic lipase related protein 2 (gene/pseudogene))
- CDHR1 (cadherin related family member 1)
- IGFBP2 (insulin like growth factor binding protein 2)
- ERG (ETS transcription factor ERG)
- ACTG1 (actin gamma 1)
- APOE (apolipoprotein E)
- CHD8 (chromodomain helicase DNA binding protein 8)
- CD33 (CD33 molecule)
- RPAIN (RPA interacting protein)
- ARHGAP35 (Rho GTPase activating protein 35)
- C11orf71 (chromosome 11 open reading frame 71)
- DSG2 (desmoglein 2)
- CD81 (CD81 molecule)
- MNAT1 (MNAT1 component of CDK activating kinase)
- PKP3 (plakophilin 3)
- APEH (acylaminoacyl-peptide hydrolase)
- ARHGAP28 (Rho GTPase activating protein 28)
- CD44 (CD44 molecule (IN blood group))
- SLC25A13 (solute carrier family 25 member 13)
- ANKRD12 (ankyrin repeat domain 12)
- ERLIN1 (ER lipid raft associated 1)
- CCL25 (C-C motif chemokine ligand 25)
- HSP90B1 (heat shock protein 90 beta family member 1)
- AP2S1 (adaptor related protein complex 2 subunit sigma 1)
- CDADC1 (cytidine and dCMP deaminase domain containing 1)
- CCDC59 (coiled-coil domain containing 59)
- BCLAF1 (BCL2 associated transcription factor 1)
- AK2 (adenylate kinase 2)
- ALDOB (aldolase, fructose-bisphosphate B)
- LAP3 (leucine aminopeptidase 3)
- PRKAG2 (protein kinase AMP-activated non-catalytic subunit gamma 2)
- UTP14A (UTP14A small subunit processome component)
- RARB (retinoic acid receptor beta)
- NCKAP1 (NCK associated protein 1)
- ITPR1 (inositol 1,4,5-trisphosphate receptor type 1)
- DVL2 (dishevelled segment polarity protein 2)
- KDM6A (lysine demethylase 6A)
- ALOX5AP (arachidonate 5-lipoxygenase activating protein)
- AKR1B1 (aldo-keto reductase family 1 member B)
- SUB1 (SUB1 regulator of transcription)
- EPOR (erythropoietin receptor)
- CREB3L1 (cAMP responsive element binding protein 3 like 1)
- MCM3 (minichromosome maintenance complex component 3)
- MEAK7 (MTOR associated protein MEAK7)
- JPT2 (Jupiter microtubule associated homolog 2)
- HNF4G (hepatocyte nuclear factor 4 gamma)
- CFH (complement factor H)
- ADCK2 (aarF domain containing kinase 2)
- PRCP (prolylcarboxypeptidase)
- CLN3 (CLN3 lysosomal/endosomal transmembrane protein, battenin)
- GULP1 (GULP PTB domain containing engulfment adaptor 1)
- HEMK1 (HemK methyltransferase 1, mitochondrial release factors N(5)-glutamine)
- EN1 (engrailed homeobox 1)
- AVEN (apoptosis and caspase activation inhibitor)
- EP300 (EP300 lysine acetyltransferase)
- ATP13A1 (ATPase 13A1)
- ST3GAL6 (ST3 beta-galactoside alpha-2,3-sialyltransferase 6)
- CENPS (centromere protein S)
- NOTCH1 (notch receptor 1)
- DPT (dermatopontin)
- PHGDH (phosphoglycerate dehydrogenase)
- ADH5 (alcohol dehydrogenase 5 (class III), chi polypeptide)
- ZNF586 (zinc finger protein 586)
- DICER1 (dicer 1, ribonuclease III)
- NR2F6 (nuclear receptor subfamily 2 group F member 6)
- ACSBG1 (acyl-CoA synthetase bubblegum family member 1)
- AASS (aminoadipate-semialdehyde synthase)
- AKAP8 (A-kinase anchoring protein 8)
- EHMT1 (euchromatic histone lysine methyltransferase 1)
- ARHGAP33 (Rho GTPase activating protein 33)
- TAF4 (TATA-box binding protein associated factor 4)

Down-regulated or lower (69):
- ABCC5 (ATP binding cassette subfamily C member 5)
- ADGRG1 (adhesion G protein-coupled receptor G1)
- ADRA1A (adrenoceptor alpha 1A)
- ANXA11 (annexin A11)
- AQP7 (aquaporin 7)
- ARSL (arylsulfatase L)
- ATP2A3 (ATPase sarcoplasmic/endoplasmic reticulum Ca2+ transporting 3)
- BLTP2 (bridge-like lipid transfer protein family member 2)
- CA4 (carbonic anhydrase 4)
- CARD10 (caspase recruitment domain family member 10)
- CDC42EP4 (CDC42 effector protein 4)
- CHN2 (chimerin 2)
- CNTNAP2 (contactin associated protein 2)
- COL4A3 (collagen type IV alpha 3 chain)
- COMMD8 (COMM domain containing 8)
- COPB2 (coat protein complex I subunit beta 2)
- CSGALNACT2 (chondroitin sulfate N-acetylgalactosaminyltransferase 2)
- DBI (diazepam binding inhibitor, acyl-CoA binding protein)
- DLX5 (distal-less homeobox 5)
- DPF2 (double PHD fingers 2)
- DPYSL3 (dihydropyrimidinase like 3)
- DRAM1 (DNA damage regulated autophagy modulator 1)
- DTNA (dystrobrevin alpha)
- DUSP6 (dual specificity phosphatase 6)
- EPS8L1 (EPS8 signaling adaptor L1)
- ETF1 (eukaryotic translation termination factor 1)
- EXT1 (exostosin glycosyltransferase 1)
- FCER2 (Fc epsilon receptor II)
- FCGBP (Fc gamma binding protein)
- GNL3L (G protein nucleolar 3 like)
- GPAA1 (glycosylphosphatidylinositol anchor attachment 1)
- HAND2 (heart and neural crest derivatives expressed 2)
- HAVCR1 (hepatitis A virus cellular receptor 1)
- HDAC6 (histone deacetylase 6)
- HK3 (hexokinase 3)
- IGF2R (insulin like growth factor 2 receptor)
- IL16 (interleukin 16)
- INTS9 (integrator complex subunit 9)
- KAZN (kazrin, periplakin interacting protein)
- KIF22 (kinesin family member 22)
- KIR3DX1 (killer cell immunoglobulin like receptor, three Ig domains X1 (pseudogene))
- LDB3 (LIM domain binding 3)
- LIPA (lipase A, lysosomal acid type)
- LMX1B (LIM homeobox transcription factor 1 beta)
- LPGAT1 (lysophosphatidylglycerol acyltransferase 1)
- LRPAP1 (LDL receptor related protein associated protein 1)
- MTCL1 (microtubule crosslinking factor 1)
- NALF2 (NALCN channel auxiliary factor 2)
- NR2E3 (nuclear receptor subfamily 2 group E member 3)
- OXA1L (OXA1L mitochondrial inner membrane insertase)
- PMS2P5 (PMS1 homolog 2, mismatch repair system component pseudogene 5)
- PPID (peptidylprolyl isomerase D)
- PPP1R17 (protein phosphatase 1 regulatory subunit 17)
- PSG1 (pregnancy specific beta-1-glycoprotein 1)
- PSMD10 (proteasome 26S subunit, non-ATPase 10)
- PTPN13 (protein tyrosine phosphatase non-receptor type 13)
- PVALB (parvalbumin)
- PVR (PVR cell adhesion molecule)
- SEC63 (SEC63 protein translocation regulator)
- SESN1 (sestrin 1)
- SGF29 (SAGA complex associated factor 29)
- SHTN1 (shootin 1)
- SMNDC1 (survival motor neuron domain containing 1)
- TALDO1 (transaldolase 1)
- TCF21 (transcription factor 21)
- TGFB3 (transforming growth factor beta 3)
- XBP1 (X-box binding protein 1)
- YRDC (yrdC N6-threonylcarbamoyltransferase domain containing)
- ZNF821 (zinc finger protein 821)
